CPC006 HCC515 6H-bms-536924-11.1
Homo sapiens, Enrichr library LINCS L1000 Chem Pert

Set type: genes differentially expressed after treatment with a drug or compound
Resource: https://clue.io/

Up-regulated or higher (43):
- EYA2 (EYA transcriptional coactivator and phosphatase 2)
- CLEC4A (C-type lectin domain family 4 member A)
- DHRS7 (dehydrogenase/reductase 7)
- AKR1C3 (aldo-keto reductase family 1 member C3)
- ABHD2 (abhydrolase domain containing 2, acylglycerol lipase)
- COPZ2 (coat protein complex I subunit zeta 2)
- ALG8 (ALG8 alpha-1,3-glucosyltransferase)
- GOLGA1 (golgin A1)
- C5 (complement C5)
- DNTTIP2 (deoxynucleotidyltransferase terminal interacting protein 2)
- ATF4 (activating transcription factor 4)
- ANP32A (acidic nuclear phosphoprotein 32 family member A)
- HNRNPH2 (heterogeneous nuclear ribonucleoprotein H2)
- APMAP (adipocyte plasma membrane associated protein)
- PMP22 (peripheral myelin protein 22)
- APOA1 (apolipoprotein A1)
- GNL3L (G protein nucleolar 3 like)
- HDC (histidine decarboxylase)
- PUDP (pseudouridine 5'-phosphatase)
- AAK1 (AP2 associated kinase 1)
- CALU (calumenin)
- ITGB2 (integrin subunit beta 2)
- IGSF3 (immunoglobulin superfamily member 3)
- COQ8A (coenzyme Q8A)
- RHPN1-AS1 (RHPN1 antisense RNA 1)
- HRH3 (histamine receptor H3)
- CERS4 (ceramide synthase 4)
- ENPP1 (ectonucleotide pyrophosphatase/phosphodiesterase 1)
- EBP (EBP cholestenol delta-isomerase)
- NRL (neural retina leucine zipper)
- NPBWR2 (neuropeptides B and W receptor 2)
- ARID5B (AT-rich interaction domain 5B)
- GPER1 (G protein-coupled estrogen receptor 1)
- EHD1 (EH domain containing 1)
- GTF2H2B (general transcription factor IIH subunit 2B (pseudogene))
- CAPN10 (calpain 10)
- RASGRF1 (Ras protein specific guanine nucleotide releasing factor 1)
- EPS8 (EGFR pathway substrate 8, signaling adaptor)
- ADSL (adenylosuccinate lyase)
- HADHA (hydroxyacyl-CoA dehydrogenase trifunctional multienzyme complex subunit alpha)
- CDH1 (cadherin 1)
- CALM1 (calmodulin 1)
- EIF4B (eukaryotic translation initiation factor 4B)

Down-regulated or lower (72):
DPT IGFBP6 ALDH9A1 PSMD2 AQP1 ACAA2 AMACR EIF2B3 CLN8 CALY EPHA3 RUVBL1 SH3BP5 ECPAS DPP6 CD8B GABRR2 BBIP1 BICD2 MTCL1 BHLHE40 ALDOA EED CA4 KIAA0319L
KCNK15 NALF1 CA6 CPNE6 BLTP2 ADCK2 NRAS COCH CCDC40 CD6 HDAC6 BCLAF1 AURKA HNRNPAB FKBP4 LINC01565 HOMER2 ALG12 CREB1 ADAMTS7 CCR9 BRD4 ARHGEF17 CLOCK ARHGAP25
MCTP1 AKR1B1 GABRQ DOCK5 FGF5 GNAS CLEC1B PPP2R5D CD24 HCN2 NRIP3 CREBBP CHMP6 HLA-DMA ACSBG1 CREBL2 FLNB DSCC1 ATP2C1 TSPAN4 AP1M2 ARHGAP19
